Organism: Homo sapiens
Source: Harmonizome dataset CMAP Signatures of Differentially Expressed Genes for Small Molecules
Set type: small molecule perturbation
Association: gene-small molecule associations by differential expression of gene following small molecule perturbation
Measurement: gene expression by microarray

Increased expression (100):
NEAT1, DENND3, TUFT1, ASMTL, ATP1A3, ASAP3, CRISPLD2, SOSTDC1, KIF5C, KCNJ2, IL1RAP, EPHB2, HMGCS1, SQLE, CTH, AVPI1, AADAC, BIRC3, GSN, GLS, ARG2, EPB41L5, AQP3, LYST, TRAFD1,
LMCD1, AGTR1, SORBS1, CCDC68, PAQR5, MAP2K3, ST8SIA4, CPM, NR4A2, FABP4, RGS4, DUSP5, KCNAB1, C1orf116, RAB11FIP1, DUSP10, HOXA1, CCN2, GFPT2, STC1, ARHGAP6, BAMBI, CDKN1A, DIPK1A, DHRS2,
MERTK, PKP2, ABAT, RND1, KITLG, DLC1, ELOVL4, SELENOP, TUBB2B, GMPR, SYT1, SERPINI1, ABCG1, LIMA1, NHERF1, MYBL1, EFNA3, RGS7, AGPAT4, BMP4, PRKAR2B, SERPINE1, RUNDC3B, HBEGF, PRPH,
PDE4DIP, CORO1A, STOM, ST3GAL5, GLRX, TAOK3, NRXN3, RGL1, MAPRE2, DNAJC12, DOP1A, DPF3, COBL, CDC42EP3, PID1, DUSP1, PLPPR4, CCN1, STK17B, SLC30A1, TJP3, CPA4, SH3GL3, EIF5A2, RGCC

Decreased expression (100):
- SMPDL3A (sphingomyelin phosphodiesterase acid like 3A)
- NSMAF (neutral sphingomyelinase activation associated factor)
- UBTF (upstream binding transcription factor)
- ZNF562 (zinc finger protein 562)
- CYTH2 (cytohesin 2)
- KMT5B (lysine methyltransferase 5B)
- MED24 (mediator complex subunit 24)
- PPAN (peter pan homolog)
- DNAJB2 (DnaJ heat shock protein family (Hsp40) member B2)
- KEAP1 (kelch like ECH associated protein 1)
- CUL1 (cullin 1)
- KCNN4 (potassium calcium-activated channel subfamily N member 4)
- VEGFC (vascular endothelial growth factor C)
- RBM39 (RNA binding motif protein 39)
- PLPP3 (phospholipid phosphatase 3)
- ZC3H7A (zinc finger CCCH-type containing 7A)
- SCO2 (synthesis of cytochrome C oxidase 2)
- TOE1 (target of EGR1, exonuclease)
- BCAR3 (BCAR3 adaptor protein, NSP family member)
- TACO1 (translational activator of cytochrome c oxidase I)
- RIN2 (Ras and Rab interactor 2)
- PLEKHA2 (pleckstrin homology domain containing A2)
- SLC14A1 (solute carrier family 14 member 1 (Kidd blood group))
- SFMBT1 (Scm like with four mbt domains 1)
- B4GALNT1 (beta-1,4-N-acetyl-galactosaminyltransferase 1)
- PLK1 (polo like kinase 1)
- SIAH1 (siah E3 ubiquitin protein ligase 1)
- HMGA2 (high mobility group AT-hook 2)
- CTCF (CCCTC-binding factor)
- ACTMAP (actin maturation protease)
- TGFB1I1 (transforming growth factor beta 1 induced transcript 1)
- HEATR3 (HEAT repeat containing 3)
- ZFP69B (ZFP69 zinc finger protein B)
- ZC3H4 (zinc finger CCCH-type containing 4)
- PPRC1 (PPARG related coactivator 1)
- TLCD3A (TLC domain containing 3A)
- ADNP (activity dependent neuroprotector homeobox)
- PALMD (palmdelphin)
- MEPCE (methylphosphate capping enzyme)
- NME6 (NME/NM23 nucleoside diphosphate kinase 6)
- LIF (LIF interleukin 6 family cytokine)
- NHEJ1 (non-homologous end joining factor 1)
- LUC7L2 (LUC7 like 2, pre-mRNA splicing factor)
- AP5S1 (adaptor related protein complex 5 subunit sigma 1)
- INTS14 (integrator complex subunit 14)
- CBR3 (carbonyl reductase 3)
- CLCF1 (cardiotrophin like cytokine factor 1)
- STAG3L4 (STAG3 cohesin complex component like 4 (pseudogene))
- SMAGP (small cell adhesion glycoprotein)
- HAS2 (hyaluronan synthase 2)
- ZNF16 (zinc finger protein 16)
- RAD54L2 (RAD54 like 2)
- RBM4B (RNA binding motif protein 4B)
- PTK6 (protein tyrosine kinase 6)
- DFFB (DNA fragmentation factor subunit beta)
- FJX1 (four-jointed box kinase 1)
- LRFN4 (leucine rich repeat and fibronectin type III domain containing 4)
- CAND2 (cullin associated and neddylation dissociated 2 (putative))
- ARSJ (arylsulfatase family member J)
- ZBTB38 (zinc finger and BTB domain containing 38)
- ZNF804A (zinc finger protein 804A)
- FST (follistatin)
- PARP16 (poly(ADP-ribose) polymerase family member 16)
- SRSF4 (serine and arginine rich splicing factor 4)
- INHBB (inhibin subunit beta B)
- GNA14 (G protein subunit alpha 14)
- KAT6B (lysine acetyltransferase 6B)
- SH2D4A (SH2 domain containing 4A)
- GUCY1A1 (guanylate cyclase 1 soluble subunit alpha 1)
- CDC42EP1 (CDC42 effector protein 1)
- MACROH2A2 (macroH2A.2 histone)
- ERMAP (erythroblast membrane associated protein (Scianna blood group))
- HMBOX1 (homeobox containing 1)
- NMI (N-myc and STAT interactor)
- IRF9 (interferon regulatory factor 9)
- TARBP2 (TARBP2 subunit of RISC loading complex)
- TRIB3 (tribbles pseudokinase 3)
- UNKL (unk like zinc finger)
- NDP (norrin cystine knot growth factor NDP)
- RCC1L (RCC1 like)
- SNHG3 (small nucleolar RNA host gene 3)
- ZBED1 (zinc finger BED-type containing 1)
- PLEKHO1 (pleckstrin homology domain containing O1)
- DEPDC1 (DEP domain containing 1)
- FOXA1 (forkhead box A1)
- EXOSC10 (exosome component 10)
- SMG9 (SMG9 nonsense mediated mRNA decay factor)
- RBL1 (RB transcriptional corepressor like 1)
- POLR3D (RNA polymerase III subunit D)
- SETMAR (SET and mariner transposase domain methyltransferase)
- SCAF8 (SR-related CTD associated factor 8)
- LMNB1 (lamin B1)
- SPHK1 (sphingosine kinase 1)
- COIL (coilin)
- SMARCB1 (SWI/SNF related BAF chromatin remodeling complex subunit B1)
- LRRC41 (leucine rich repeat containing 41)
- BOLA1 (bolA family member 1)
- TRMT2A (tRNA methyltransferase 2A)
- HMGXB4 (HMG-box containing 4)
- WDR18 (WD repeat domain 18)

Gene list: trichostatin A-6609
